Gene set: Cytarabine-487 mg/kg in Saline-Rat-Liver-3d
Species: Rattus norvegicus
Database: Enrichr library DrugMatrix
Set type: genes differentially expressed in rat or human cells and tissues after a compound
Resource: https://ntp.niehs.nih.gov/drugmatrix/

Up-regulated or higher (386):
Acaa1b, Acaa2, Acadl, Acadvl, Acat1, Acox2, Acp2, Acp6, Adh1c, Adh4, Adi1, Aifm1, Akap4, Akr1a1, Alas1, Alb, Aldh3a2, Ang, Anp32a, Apoa1, Apoc1, Apoe, Arg1, Arl1, Arpc1a,
As3mt, Asic3, Tat, Atp5f1c, Atp5f1d, Atp5mc1, Atp5mc2, Atp5mc3, Atp5mf, Atp5pb, Atp5po, Atp6v0b, Azgp1, Bach1, Baz1b, Bckdhb, Bnip1, Bnip3l, Bola1, Bri3, Bsg, Bzw1, C18h18orf32, C1qa, C1qbp,
C4bpb, Ca3, Cavin3, Ccdc47, Ccdc86, Cd302, Cd74, Cdo1, Cdv3l1, Cela1, Cfi, Churc1, Ciao2a, Ciapin1, Cib1, Cideb, Cisd1, Cks1b, Cldn3, Clk4, Clpp, Col18a1, Commd8, Comt, Cops9,
Cox17, Cox18, Cox19, Cox5a, Cox7b, Cpb2, Cpt1a, Creg1, Cstb, Cuta, Cxhxorf38, Cycs, Cyp17a1, Cyp1a2, Cyp2a2, Cyp2c11, Cyp2e1, Cyp4f6, Cyp51, Cyp7a1, Ddx1, Decr1, Degs1, Desi2, Dnajc3,
Uox, Dsp, Dstn, Ebpl, Eci3, Eef1b2, Eif2s1, Eif2s2, Eif3g, Eif3h, Eif4a1, Emc2, Emc3, Enpp2, Ephx1, Erlin1, Esd, Etf1, Etfb, F10, F5, Fabp1, Fabp7, Fads2, Fam162a,
Fbxo9, Fbxw5, Fcgrt, Fgb, Fh, Fkbp11, Fmc1, Fmo1, Fmo3, Fmo5, Fth1, G0s2, Gabarap, Gamt, Gch1, Gda, Gdf15, Gne, Gnmt, Grpel1, Gspt1, Gsr, Gsta2, Gstm1, Gsta3, Gys2,
Haao, Hadhb, Hdip1, Herpud1, Higd1a, Hmgb1, Hmgn1, Hp, Hprt1, Hrg, Hrk, Hsbp1, Hsd17b2, HSD3B, Hspa8, Hspe1, Iah1, Ilk, Immt, Jade1, Jagn1, Kdelr2, Klc4, Klf9, Lamp2,
Lamtor2, Larp7, Lcat, Ldhd, Lipc, LOC679725, Ltap1, Manf, Map2k5, Masp2, Mat1a, Mcee, Mcrip2, Mfsd2a, Mgat2, Mgat4b, Mgst1, Micos10, Mif, Mrnip, Mrpl11, Mrpl30, Mrpl32, Mrpl42, Mrpl43,
Mrpl53, Mrps11, Mrps14, Mrps16, Mrps24, Mrps28, Mrps35, Mrps7, Msrb1, Mtarc1, Mtch2, Myd88, Naxe, Ndufa10l1, Ndufa3, Ndufa5, Ndufb11, Ndufb5, Ndufb7, Ndufb8, Ndufs2, Ndufv2, Nit2, Nme1, Nop53,
Npc2, Npm1, Nr1h4, Nrbp2, Nudt21, Nupr1, Oaf, Orm1, Os9, Otc, P4hb, Pah, Park7, Pbld1, Pdia3, Pdia4, Pdk1, Pemt, Pfdn2, Pfkfb1, Pgam1, Pgp, Pitpnb, Plau, Pold4,
Polr2i, Ppcs, Ppif, Ppp1ca, Prdx1, Prdx2, Prkd3, Psma2, Psma4, Psmb2, Psmb3, Psmb4, Psmb7, Psmc2, Psmc4, Psmd2, Psme1, Ptgis, Ptgr1, Pttg1ip, Pum3, Pxmp2, Pxmp4, Rab17, Rab29,
Rab5if, Rad23b, Rbm25l1, Rbm8a, Rcl1, Rdh16, Reln, RGD1309362, Rnaset2, Rnf10, Rpl10, Rpl10a, Rpl18, Rpl29, Rpl32, Rpl39, Rpl6, Rps10, Rps11, Rps15, Rps17, Rps19, Rps3a, Rps5, Rps6,
Rps8, Rraga, RT1-Da, Samm50, Sar1b, Sdc2, Sdf2l1, Sds, Selenow, Sephs2, Serpina10, Serpina3c, Serpina3m, Serpind1, Slc22a1, Slc25a10, Slc2a2, Slc34a2, Slc37a4, Slc38a3, Slc40a1, Smim26, Smim7, Snrnp25, Snrpb,
Sod1, Sparc, Spcs3, Spp2, Sqor, Srd5a1, Ssna1, Stap2, Stat2, Stbd1, Suclg1, Sult1b1, Sult1e1, Sult2a1, Swi5, Timm10, Timm13, Timm23, Tm4sf4, Tmbim6, Tmed2, Tmed7, Tmed9, Tmem126a, Tmem14c,
Tmem150a, Tmem205, Tmem218, Tmem223, Tmem248, Tmem256, Tmub1, Tollip, Tomm22, Tpt1, Tram1, Tsku, Tspan31, Tst, Ttc1, Tusc3, Txn1, Ugp2, Ugt2b15, Upb1, Uqcc2, Uqcrc2, Uqcrh, Urah, Urod,
Use1, Usp2, Vps29, Vps4a, Vtn, Washc3, Wfdc2, Xirp1, Yars1, Zfp354a

Down-regulated or lower (214):
Aadac, Abcb11, Abcc2, Abcc6, Acadm, Acly, Acox1, Acsl1, Acsl3, Acsl4, Adipor2, Adora3, Adprs, Ahcy, Aif1, Akr1c14, Akr1d1, Alas2, Aldh6a1, Amfr, Ankrd13c, Anpep, Aox1, Apoa2, Apoa5,
Arap1, Arhgef19, Atp5f1a, Avpr1a, Baat, Banf1, Bcas2, C3, C4bpa, C9, Capn15, Carhsp1, Cbs, Cd14, Cdh1, Cdip1, Cept1, Chka, Chst10, Clpx, Clybl, Cmbl, Cmpk1, Copz1, Cp,
Cth, Ctsc, Cul3, Cxxc5, Cyp2c22, Cyp2c6, Cyp3a18, Cyp3a23-3a1, Dab2ip, Dapk1, Ddc, Depp1, Dhtkd1, Diaph1, Dmgdh, Dnpep, Dpys, Dram2, Ebp, Ei24, Eif5, Ephx2, Faap24, Fads1, Fahd2a,
Fcna, Ftcd, Furin, G3bp2, Gbe1, Gc, Gck, Gckr, Ghdc, Gjb1, Gk, Gldc, Glod5, Grhpr, Hao2, Hibadh, Hmga2, Hnrnpk, Hnrnpm, Hspa5, Htra1, Ibsp, Inhbe, Insig2, Irf2bpl,
Itgb1, Itih4, Kank1, Kcna2, Pnp, Kynu, Lage3, Ldha, Ldhal1, Litaf, Lman1, LOC120101643, Luc7l2, Lypla2, Macrod1, Mag, Mal2, Maob, Marchf6, Med1, Mgat3, Mmp2, Mrfap1, Mrps33, Mrps5,
Nfe2l2, Nipsnap3a, Nlgn2, Nme3, Notch2, Nptxr, Nr1h3, Nrep, Nsdhl, Osgin1, Pabir1, Pacc1, Pck1, Pcyt1a, Pecr, Peli1, Perp, Pgap6, Pgk1, Pgrmc2, Phb2, Pigr, Pklr, Plg, Plpp3,
Pmvk, Pnrc1, Pon1, Popdc2, Ppa1, Ppp1cb, Ppp1r3c, Prelid1, Prph, Ptcd3, Raly, Rarres2, Rcbtb2, RGD1561181, Rida, Rmnd5a, Rnase4, Rpl12, Rpl23, Rrp7a, Rtl8a, Sc5d, Scn4a, Scp2, Sdhb,
Selenbp1, Selenof, Selenop, Sert1, Sigmar1, Slc19a2, Slc22a18, Slc39a8, Slc6a13, Smad5, Smim14, Smpd1, Sptbn1, Srsf5, St3gal6, Stac3, Stt3b, Sult1a1, Tacr1, Tars1, Tbca, Tent2, Tgoln2, Tmem135, Tmem176a,
Tmem183a, Tmem53, Trappc6a, Tubb4b, Txnip, Tyrobp, Uso1, Vegfa, Vps51, Vrk3, Zfand6, Zfhx4, Zfp36l1, Znrf1
